Organism: Rattus norvegicus
Source: Enrichr library DrugMatrix
Set type: genes differentially expressed in rat or human cells and tissues after a compound
Resource: https://ntp.niehs.nih.gov/drugmatrix/

Up-regulated or higher (332):
Mrpl53, Marchf6, Adss2, Cldn3, Tcp1, Naxd, Sdf2l1, Abcc2, Prdx4, Ephx1, Ctsl, Otc, Psmd6, Fth1, Eci3, Psmc4, Selenof, Usp18, Gys2, Sdhb, Copa, Emc3, Amacr, CES5, Echs1,
Ugdh, Timm23, Ppp1cb, Hp, Nqo1, Psma1, Lman1, Calm3, Suox, Gstt3, Usp5, Fads1, Atp6v1f, Akap4, Cyp3a9, Mrps7, Yipf1, Scn4a, Tnf, Mgst1, Foxa3, Fads2, Snx3, Apoa1, Hprt1,
Abcf2, Adi1, Fmo5, Mrps11, Bri3, Adora3, Rhoa, Rnaset2, Peds1, Banf1, Ethe1, Hnrnpf, Lamtor2, Ebp, Snw1, Vps26a, Gjb1, Dnajb9, Prx, Rai14, Cd1d1, Psmb4, G6pc1, Glod5, Arf4,
Ddc, Gk, Eif5, Rexo2, Serpini2, Hadh, Tardbp, Ttc1, Hmgn1, Idi1, Rbbp7, Pgap6, Tmem53, Xpo1, Comt, Slc22a7, Rps8, Agtrap, Mmp2, Capn15, Cxcl12, Pdia3, Cyp7a1, Proc, Adprs,
Cyp3a23-3a1, Pxmp2, Prdx1, Nfe2l2, Ssr3, Psmb9, SULT1C1, Oas1k, Nfib, Id3, Clcn1, Plpp2, Cp, Atp5f1c, Canx, Ccz1, Bckdhb, Popdc2, Tram1, Skic8, Alas1, Pfdn1, Me1, Ik, Hspa8,
Abhd14b, Arf5, Dmgdh, Rnase4, C10h5orf15, Asxl1, Cyp2c22, Nipsnap3a, Rab5if, Park7, Sirt5, Calm2, Fbxw5, Cpt1a, Vdac2, Pcbp1, UGT1A6, Ran, Akr1c14, Osbpl9, Aldh3a2, Srsf5, Hsd17b2, Psmb7, Psma5,
Necap1, Ddx27, Cavin3, Havcr1, Mal2, Tubb4b, Ubl3, Auh, Cacybp, Pon1, Acss2, Gstm1, Gsta3, Selenow, Enpp2, Jade1, Paics, Smad5, Slc38a3, Serp1, Plin3, Slc2a9, Slc40a1, Rab21, Dapk1, Tspan12,
Aldh6a1, Mrps31, Uqcrc2, Msrb1, Acadm, Psma2, Cyp51, Cyp2c6, Gsta2, Sult1e1, Hoga1, Rida, Fgf2, Tbca, Perp, LOC120102456, Ca3, Dpys, Inmt, Cxcl9, Cwc22, Ccl22, Ywhah, Psmb10, Hmga2,
Faap24, Ebpl, Clu, Dstn, Mrpl16, Dnajc3, Sdf4, Bgn, Dusp7, Stbd1, Maob, Avpr1a, Upb1, Zfand6, Gdi2, Akr7a3, Apcs, Tacr1, Cyp2c11, Chst10, Ndfip1, Papss1, Ddx6, Apoa2, Irf9,
Nlgn2, Icam1, Psma4, Hnrnpm, Acsl1, RGD1564906, Pnp, Srd5a1, Ppp4r3a, Bkgd, Cdc42, Gch1, Cth, Ppp2r1b, Cyb5a, Sccpdh, Ghdc, Mrps28, Hibadh, Pld2, Inhbe, Sec11a, Itih4, Rnf5, Erlin1,
Clic2, C1s, Sds, Ddx54, Gnai3, Cmpk1, Pgrmc1, Orm1, C9, Pgk1, Pecr, Tmem14c, Rbm8a, Adhfe1, Ube2b, Fndc3a, Acox2, Isoc2b, Rmnd5a, Isca2, Atp5f1d, Dram2, Ces1c, Stmn1, Tmem256,
Ei24, Rbm3, Slc19a2, Cyp2a2, Ccdc47, Kcna2, S100a16, Aox1, Vps51, Selenop, Pabir1, Shmt2, Pccb, Cbs, Vmp1, Nptxr, Tpsb2, Rcbtb2, Atp5f1a, Adtrp, Dhtkd1, Dusp2, Srd5a2, Cbr4, Ugt2b15,
Msmo1, Mgat3, Rnf181, Clec4f, Tmed2, Smim14, Atp5pb, Mrpl43, Tnfrsf9, Map2k5, Pmvk, Rarres2, Mrpl41, Pggt1b, Tmcc2, Nme1, St3gal6, Slc7a9, Mrps5, Suclg1, Larp4b, Klf15, Cebpa, Fah, Cpq,
Mpnd, S100b, Lhpp, Hmgcs1, Lgals8, Katnbl1

Down-regulated or lower (268):
Acox1, As3mt, Fbp1, Hadhb, Gars1, Cd302, Mrps23, G3bp2, Ldhal1, Serpina11, Nrep, Dus1l, Ostf1, Acaa2, Ldha, Furin, Mrpl15, Pck1, Use1, Mgmt, Pacc1, Cox5a, Scarb1, Cisd1, Atp5mc1,
Tmem50a, Akr1a1, Cyp2f4, Smpd1, Urah, Prr14l, Hacl1, Itpa, Fbxo9, Ndufb11, Hspe1, Cdo1, Ndufb10, Fasn, Ccl6, Ppif, Serpina10, Rpl10a, Prodh2, HSD3B, Atp5mc3, Eif4a1, Arhgef19, Gc, Ppp1r3c,
Sod1, Agpat2, Srm, Mif, Jtb, Fcgrt, Cyp4f6, Mtus1, Dgat2, Pmpca, Cpn1, Acly, Aadat, Arap1, Rps19, Wbp1l, Sar1b, Dlc1, Zfp36l1, Slc38a2, Uso1, Dio1, Mtarc2, Rps6, Cyp1a2,
Cox7b, Dis3l, Spp2, Cops9, Ppa1, Mbl1, Psmb3, Ufsp2, F10, Atp13a1, Prodh1, G0s2, Ftcd, Pemt, Psme1, Cpb2, Rpl23, Churc1, C1qbp, Ang, Acadl, Mdh2, Sptbn1, Sec23b, Rps11,
Ibsp, Slc22a18, Pdia5, Acad8, Tmed10, Rack1, Cyp3a18, Tmem97, Tst, Cdv3l1, Tmem150a, Serpind1, Yrdc, Apoa5, Cmbl, Tmem205, C4bpb, Ndufb7, Tsc22d1, Prph, Rps17, Hrg, Cope, Cfi, Ahcy,
Adh1c, Kdelr2, Eif4g2, Nme2, Ndufb8, Apoe, Vtn, Helz2, Rps3a, Nit2, F5, Pitpnb, RGD1561181, Rab29, Hikeshi, Rpl32, Col18a1, Naa60, Fam98a, Clpx, Retsat, Acads, Rpl6, Gnmt, Gspt1,
Nr1h3, Stat3, Eef1b2, Serpina3n, Tpt1, Sparc, Rpl12, Rps15, Itih3, LOC120101643, Gbe1, Rps10, Nr1h4, Slc27a2, Usp38, Ip6k1, Polr2i, Cisd3, Nedd4, Lrp1, Ammecr1l, Lcat, Slc25a30, Serpina3c, Nudt7,
Rpl39, Trap1, Nnt, Sult1a1, Tmed9, Abcb11, Asgr2, Apoc1, Mogs, Sumo3, Fam76a, Guk1, LOC100125365, Fabp1, Vkorc1, Rnf139, Ndufb5, Pah, Pts, Rbis, Bsg, Psmg1, Rpl10, Urod, Acp2,
Ttn, Nupr1, C1qa, Slc37a4, Tfrc, Lyplal1, Pigr, Cycs, Atp5po, Arid2, Numb, Slc16a1, Tmem176a, Wfdc2, Anapc4, Exosc5, Rpsa, Bola1, Tsku, Azgp1, Stt3b, Pttg1ip, Net1, Eef2, Rbm10,
Pklr, Naxe, Acy1, Rps20, Fetub, Atp5mc2, Macrod1, RGD1565157, Txn1, Mat1a, Abcc6, Tmem223, Dnase1l3, Acadvl, Stac3, Ugp2, Gnpnat1, Csad, Fabp7, C3, Dhrs1, Fgb, Stard10, Sult2a1, Gne,
Phlda3, Fmo1, Nipsnap1, Cyp2e1, Irak1, Osgin1, Nrbp2, Dnajc15, Alb, Serping1, Khk, Itm2c, Notch2, Hspa5, Dpyd, Cdipt, Serpina3m, Hao2

Gene set: Phenobarbital-80 mg/kg in Water-Rat-Liver-3d
